Organism: Homo sapiens
Source: Harmonizome dataset CMAP Signatures of Differentially Expressed Genes for Small Molecules
Set type: small molecule perturbation
Association: gene-small molecule associations by differential expression of gene following small molecule perturbation
Measurement: gene expression by microarray

Increased expression (99):
ABCA1, ACVR1, ADD3, AKAP13, ALAD, ANXA2, ANXA2P2, ARL4C, ARRB2, ASAH1, ASCC1, AXL, BST1, BTG1, C2orf68, CACNA2D3, CCL20, CCL22, CCNG2, CD38, CD55, CD86, CDC25C, CDKN2C, CFLAR,
CHN2, CPNE3, CSGALNACT1, CTSB, CTSK, CYLD, DNAH17, DOCK4, DUSP4, EPB41L3, FLRT2, FOXN3, FTH1, FTH1P5, FUCA1, GAB2, GNG11, GNG7, GPR183, GPSM2, H2AC6, H2BC12, H2BC12L, H2BC5, H2BC6,
IL10RA, IL1RN, IL24, KLF10, KYNU, LXN, MAFB, MBNL2, NDRG2, NINJ1, NQO2, NR4A2, NR4A3, NT5E, OLR1, PACSIN2, PDE3B, PDE4B, PDE4D, PECAM1, PICALM, PLCB1, PLPP1, PLSCR1, PNOC,
POLD4, PPP1R16B, RAB31, RIN3, RNF130, SAMSN1, SAT1, SDC2, SEL1L3, SGK1, SLA, SLC16A10, SLC4A2, SMOX, SPTAN1, ST3GAL5, THBS1, THEMIS2, TIMP1, TK2, TMT1A, TPM4, TRAF3IP3, ZFYVE16

Decreased expression (100):
ABCE1, AGPAT5, AHSA1, ATAD3A, BYSL, CCDC86, CCL4, CCNA1, CCNP, CD302, CHST12, CLUH, COA4, COQ8A, CTPS1, DDX10, DDX21, DKC1, DLEU1, DNAJC12, EBNA1BP2, EIF2B3, EIF4EBP1, EMG1, ESF1,
EXOSC5, FAM174C, FAM216A, FAR2, FARSA, FLT3, FUT4, GNL3, HSPB1, KBTBD11, KIAA0930, KIF21B, LAS1L, MAK16, MLST8, MRPS34, MRTO4, MYBBP1A, MYC, NAT10, NDUFAF4, NIP7, NOC3L, NOP2, NUP93,
PCYOX1L, PDCD11, PES1, PFAS, PFDN2, PFKM, POLR1G, PPP1R14B, PPRC1, PRDX4, PRMT3, PRTN3, PSAT1, PSTPIP2, PUM3, PUS1, PUS7, RIOX2, RLIG1, RNF44, RPIA, RPP40, RRP7A, RRS1, RUVBL1,
SCO2, SDF2L1, SEH1L, SIGMAR1, SLC17A9, SLC1A5, SLC39A14, SLCO4A1, SRM, TAF4B, TARBP1, TFB2M, TIMM13, TIMM44, TOMM40, TTC27, TWNK, UCK2, URB2, WDR12, WDR3, WDR43, XBP1, ZNF593, ZNHIT6

Gene list: methylergometrine-1607
